Organism: Homo sapiens
Source: CM4AI KOLF21J CRISPRi Gene Perturbation Atlas, Harmonizome

Up-regulated genes (235):
DNAH6, ARGFX, NEURL3, GDF7, HSCB, SIAH3, AMER3, ACOT1, GMNC, LMNTD1, SGCG, TGM1, APOL6, FOXI3, CBS, MINDY4B, CAPN9, IL11RA, GNRH1, GLB1L, ARL11, RANBP3L, NPIPB9, CACNG2, RHEX,
TNFRSF19, USP9X, SLC17A1, CHRNG, XKR3, RIMS4, CYP27B1, DNAAF1, PRND, JHY, DEFB107B, SPRR2B, SHC2, C10orf105, CSAG1, MMP12, ABLIM2, EFCC1, CASP2, ZNF784, HTR3D, ALOX15B, GAD1, RFPL2, LOC122526780,
DVL1, S1PR1, ZNF33A, MIP, ACTL10, GDF5, B3GNT4, CFL2, DRD2, SCN3A, PLET1, NKD2, LENG8, IL7R, TIMD4, CCDC198, CELF3, SIDT1, GLDC, SMPD1, RP1, HHATL, RGPD3, CTSE, ERFL,
AMER2, ATP10B, ACE2, LAIR1, PNOC, TEKT2, ENKUR, CLC, HES3, DPT, AKR1B15, TWIST1, LGI1, RIPPLY2, TCTA, MYH15, CSMD3, PHIP, ATP2B1, GGPS1, GPR87, GSTA2, TACSTD2, YPEL4, ADAMTSL5,
DHFR2, TBCCD1, CRHR2, DENND2D, LCN12, TBC1D26, SLC37A2, GPR162, GREM2, TFAP2A, PNMA6F, MAGEB1, DLX2, PPP1R3G, DNAI7, RNF227, FAM163A, FAM131C, CENPS, SBF2, SLC25A31, BRD1, AGR2, SPMIP10, SLC16A6,
DIABLO, GSTT4, RNF133, HMCN1, FOSB, DRP2, THBD, IL18R1, ERCC3, LAMP1, SLC40A1, ATG16L1, EGFLAM, HRG, KCNH4, KCNU1, DCAF12L2, KLHDC8A, GREM1, LHX2, ANKRD49, COXFA4L3, NUTM2G, SERPINB3, SEMA6B,
WDFY3, EBLN1, EDN1, TXNDC8, CCR3, LRRC24, ANKRD40CL, S100A2, BCAS1, NAPSA, CYP26A1, TNFSF4, UBXN10, ELFN2, BLTP2, CNTN5, TMEM233, SV2C, RGCC, RRAD, ACOT12, PPP5C, TM4SF1, WAS, LTB,
TNS4, SMIM10L2A, AP5S1, CTXN3, DMRT2, TMEM63B, ACKR1, RANBP2, MYL11, SLC25A34, SLITRK6, CD226, CANT1, ABCA9, SIX2, IMPG2, STARD5, MUC6, VSTM2A, ALCAM, APBB2, MT1M, OTUB1, NTSR2, C2CD4D,
NFKB1, NEUROD1, CTF1, FAM228A, DEFB108B, TMIE, DRC3, PCDHGA9, ICAM2, IRAK1BP1, VPS13A, KCND3, GPR52, FZD9, CD274, DACT3, SP7, TMEM176A, GOLGA8H, S100Z, DRICH1, PDILT, CHRNB2, GSTA1, MBOAT4,
SBDS, TRIM73, DAW1, ADARB1, HACD4, NPIPA8, TM4SF19, SERPINC1, CARMIL3, CAD

Silenced gene: LYRM2
